Organism: Homo sapiens
Source: Harmonizome dataset CM4AI KOLF21J CRISPRi Gene Perturbation Atlas
Set type: gene perturbation
Association: gene-gene perturbation associations by differential expression of gene A following perturbation of gene B
Measurement: gene expression by RNA-seq

Increased expression (239):
ZBTB42, NFAM1, GUCY2D, HCST, TDRD9, PARVG, ABO, RASD2, CBY3, BATF, SULT1A3, DSG3, ZG16B, POU2F3, MS4A3, VSTM2A, GJA10, GJB3, LMO2, LRRC55, XKRX, NPIPA3, IDUA, RAMP3, FMO1,
NPB, BNC1, RASGRF1, RIPK4, TSSK1B, ICAM5, APOBEC3H, SLC10A4, OIT3, GNRHR, OXT, TAS2R19, PGBD4, ATP1A4, ADRB1, ACSL5, PROX2, VWC2L, OVOL3, TMEM229A, ATP13A5, PTTG2, TMEM59L, SPDYE2, MEP1B,
TPTE, MYH13, CD300LG, ACTL8, ACTL10, VSX2, LOC124905976, CCDC13, PCDHB11, PCDHB13, ARL5C, PCDHA7, PCDHA3, GJA3, PDE1B, TMPRSS11F, SPINK6, SLC16A11, TMEM176B, GLUD2, BTLA, HNF1B, GRXCR2, CCNB3, PLIN1,
ZNF683, FAM131C, SLC6A18, SOX7, ZNF19, RNF113B, SLC5A7, CACNG4, NPAP1, AKR7L, CCDC42, C20orf204, RANBP3L, CGB2, H3C13, PCDHGA4, OLFM4, ALOXE3, GRIN3A, ZCCHC18, CYS1, CLEC4G, SH2D4B, CXCR6, CTAGE9,
CPSF4L, HSPA1L, DUOX2, PRM1, KCNF1, ARG1, GTF2A1L, KLK6, SVOP, GPHA2, KCNA2, ABI3, LY6S, CFAP144, ZPBP, GOLGA8K, GALNTL5, CD247, CLEC4A, PNMA6F, PTPN22, LOC124903233, TPPP2, VWF, DLX3,
LOC124906010, SPEGNB, TYMP, UPK1A, PIH1D2, HAO2, PRAP1, AQP1, CYP2J2, KCNJ15, RNF224, DEFB134, MT1M, SLITRK1, RNF227, LY6G5C, MAGEA12, NECTIN4, IL32, SHISA3, ANGPTL7, ADAM20, PPP1R3A, DNAI7, CPLANE2,
SLC7A4, NUTM2G, ABCA13, FATE1, PMP2, ACP7, NIM1K, H3-7, RGS11, DNAH12, HSD17B13, PAG1, LY6L, ACP4, DIPK1C, CCNP, ANKRD33, KIF4B, COL13A1, RRP7A, SUSD5, DYRK1B, KLC3, MTM1, ZNF496,
DZIP3, ZNF443, GMDS, TMEM192, ATP6V1C2, RSRP1, PMM1, PTK2B, PRTN3, OR4D1, TNFRSF13C, WDR5B, ABCA12, UBE2J1, ZNF853, TPH2, RHOJ, RUVBL2, DPP6, POLR2M, AFTPH, SLC35E3, TCEAL4, RASGRP1, NAP1L3,
SH3GL2, SLC5A4, MATCAP2, PXMP4, LHCGR, TBX19, PYROXD2, GIPR, CATSPERQ, CNRIP1, CCDC63, ZNF491, ACSL1, ZNF613, CENPB, RABAC1, PUS7L, ANKEF1, SLC25A43, DNAJC4, ACTL6A, CCDC191, CYRIB, PDGFA, PLA2G4A,
TECTA, IGSF9, PIK3CA, RAB11B, POLH, METTL23, TRHDE, NSUN4, ZNF615, IER3, PIAS4, INTS7, BORCS6, MYO15A

Decreased expression (114):
- ALDH5A1 (aldehyde dehydrogenase 5 family member A1)
- PLXDC1 (plexin domain containing 1)
- ZNF343 (zinc finger protein 343)
- GTF2IRD2 (GTF2I repeat domain containing 2)
- SNAPIN (SNAP associated protein)
- ARHGEF37 (Rho guanine nucleotide exchange factor 37)
- EMILIN2 (elastin microfibril interfacer 2)
- ZNF471 (zinc finger protein 471)
- PCDH19 (protocadherin 19)
- VPS11 (VPS11 core subunit of CORVET and HOPS complexes)
- GOLGA8A (golgin A8 family member A)
- ETV7 (ETS variant transcription factor 7)
- LRRC66 (leucine rich repeat containing 66)
- SYTL3 (synaptotagmin like 3)
- LIPJ (lipase family member J)
- MGARP (mitochondria localized glutamic acid rich protein)
- PCDHA6 (protocadherin alpha 6)
- TNXB (tenascin XB)
- CDHR4 (cadherin related family member 4)
- INPP5J (inositol polyphosphate-5-phosphatase J)
- ANXA9 (annexin A9)
- SHISA7 (shisa family member 7)
- COL16A1 (collagen type XVI alpha 1 chain)
- SNRNP25 (small nuclear ribonucleoprotein U11/U12 subunit 25)
- EFEMP2 (EGF-like fibulin extracellular matrix protein 2)
- XPNPEP2 (X-prolyl aminopeptidase 2)
- AKR1C1 (aldo-keto reductase family 1 member C1)
- GJA9 (gap junction protein alpha 9)
- CA4 (carbonic anhydrase 4)
- CA9 (carbonic anhydrase 9)
- F11 (coagulation factor XI)
- PYDC1 (pyrin domain containing 1)
- TMEM61 (transmembrane protein 61)
- RIPOR1 (RHO family interacting cell polarization regulator 1)
- PYCR3 (pyrroline-5-carboxylate reductase 3)
- HPCA (hippocalcin)
- GPRASP3 (G protein-coupled receptor associated sorting protein family member 3)
- DRD2 (dopamine receptor D2)
- MEIS1 (Meis homeobox 1)
- AOC2 (amine oxidase copper containing 2)
- FNDC11 (fibronectin type III domain containing 11)
- SDR42E1 (short chain dehydrogenase/reductase family 42E, member 1)
- IQCN (IQ motif containing N)
- NUDT4B (nudix hydrolase 4B)
- ADGRD2 (adhesion G protein-coupled receptor D2)
- PPP1R42 (protein phosphatase 1 regulatory subunit 42)
- ZNF582 (zinc finger protein 582)
- NFKB2 (nuclear factor kappa B subunit 2)
- ABTB1 (ankyrin repeat and BTB domain containing 1)
- POLR2J2 (RNA polymerase II subunit J2)
- FAM133A (family with sequence similarity 133 member A)
- DMRTA1 (DMRT like family A1)
- DNAJB11 (DnaJ heat shock protein family (Hsp40) member B11)
- NAPEPLD (N-acyl phosphatidylethanolamine phospholipase D)
- ZBTB22 (zinc finger and BTB domain containing 22)
- KLHL24 (kelch like family member 24)
- EIF3M (eukaryotic translation initiation factor 3 subunit M)
- MFSD1 (major facilitator superfamily domain containing 1)
- KREMEN1 (kringle containing transmembrane protein 1)
- ELAVL3 (ELAV like RNA binding protein 3)
- TCEAL5 (transcription elongation factor A like 5)
- GDAP1L1 (ganglioside induced differentiation associated protein 1 like 1)
- SNX16 (sorting nexin 16)
- TCF20 (transcription factor 20)
- TMEM114 (transmembrane protein 114)
- HS3ST3B1 (heparan sulfate-glucosamine 3-sulfotransferase 3B1)
- CRTC2 (CREB regulated transcription coactivator 2)
- HELZ2 (helicase with zinc finger 2)
- EMILIN3 (elastin microfibril interfacer 3)
- CHST1 (carbohydrate sulfotransferase 1)
- CCNG2 (cyclin G2)
- RPL36AL (ribosomal protein L36a like)
- FBXO5 (F-box protein 5)
- LSM5 (LSM5 homolog, U6 small nuclear RNA and mRNA degradation associated)
- RASL11B (RAS like family 11 member B)
- DISP3 (dispatched RND transporter family member 3)
- GPR183 (G protein-coupled receptor 183)
- ZNF146 (zinc finger protein 146)
- REEP2 (receptor accessory protein 2)
- SETD2 (SET domain containing 2, histone lysine methyltransferase)
- PSTPIP2 (proline-serine-threonine phosphatase interacting protein 2)
- PKD1L2 (polycystin 1 like 2 (gene/pseudogene))
- NISCH (nischarin)
- NSUN5 (NOP2/Sun RNA methyltransferase 5)
- FKBPL (FKBP prolyl isomerase like)
- C2orf68 (chromosome 2 open reading frame 68)
- SHISA6 (shisa family member 6)
- EID2B (EP300 interacting inhibitor of differentiation 2B)
- SYT3 (synaptotagmin 3)
- NCOA5 (nuclear receptor coactivator 5)
- ALKAL2 (ALK and LTK ligand 2)
- ANTXR2 (ANTXR cell adhesion molecule 2)
- RNASEH2C (ribonuclease H2 subunit C)
- VPS53 (VPS53 subunit of GARP complex)
- ABCF2 (ATP binding cassette subfamily F member 2)
- ZNF605 (zinc finger protein 605)
- PPP1R15B (protein phosphatase 1 regulatory subunit 15B)
- GSTP1 (glutathione S-transferase pi 1)
- IRF1 (interferon regulatory factor 1)
- SCARF2 (scavenger receptor class F member 2)
- WDR47 (WD repeat domain 47)
- TMEM240 (transmembrane protein 240)
- FES (FES proto-oncogene, tyrosine kinase)
- NPHP3 (nephrocystin 3)
- TAFAZZIN (tafazzin, phospholipid-lysophospholipid transacylase)
- N4BP2L1 (NEDD4 binding protein 2 like 1)
- IQCE (IQ motif containing E)
- RIPPLY3 (ripply transcriptional repressor 3)
- DDX59 (DEAD-box helicase 59)
- NOA1 (nitric oxide associated 1)
- RUFY1 (RUN and FYVE domain containing 1)
- CEMIP (cell migration inducing hyaluronidase 1)
- RAB18 (RAB18, member RAS oncogene family)
- UFL1 (UFM1 specific ligase 1)

Gene set: TXNIP
thioredoxin interacting protein.  (NCBI Entrez Gene Database, 10628)
